Organism: Homo sapiens
Source: Harmonizome dataset CM4AI KOLF21J CRISPRi Gene Perturbation Atlas
Set type: gene perturbation
Association: gene-gene perturbation associations by differential expression of gene A following perturbation of gene B
Measurement: gene expression by RNA-seq

Increased expression (240):
SLC26A3, VSTM2B, CSTL1, KCNJ8, XCL1, MUSK, SLC39A5, SLC5A11, CXCL1, POSTN, F7, CXorf65, UCMA, RXFP4, ADGRE3, BTN1A1, PNLIPRP1, TMEM176A, PCDHB4, FOXA2, HES4, SLC4A9, MRPL53, C2orf80, GBP4,
GALR3, TMC2, ACY3, CHRNB4, MPP4, ITIH6, ITIH2, KASH5, LEP, BTBD16, LGALS9, LMBRD2, PSPN, RAB24, KCNE2, TMEM35A, SHD, COPZ2, SPINK14, GNRHR, B3GNT8, BFSP2, GRM2, PAPOLB, OPLAH,
EXOC3L4, PIWIL3, SLC12A3, RASAL3, KCNT1, SPRR2F, LEF1, MYH15, ZIC4, IL1R1, MLN, TMPRSS6, TSPAN1, RSPH4A, GCSAM, ARL14EPL, CDKL4, PRG4, PXDC1, ZAR1L, LRRC73, LRIT3, CALCA, P2RY4, KLHL35,
PDILT, PLEKHG7, ZACN, EGFLAM, EQTN, VTN, KLB, SCGN, SLC22A10, CES3, SCN10A, TMEM40, FAM78A, ITK, CLDN2, TUBA3E, PCDHA2, EFHB, TMIGD1, TAS2R30, DUSP9, ZNF487, KCNK4, SLC52A1, KCNF1,
ALDH3B1, ENTPD8, ENTPD2, SHISA8, PPP1R14C, GRIN3B, KLK11, TTC16, MAP3K19, CDHR2, CLIC5, EFCAB9, ULK4, DQX1, PIH1D2, FAM240A, BTNL2, C11orf91, GCOM1, OR56B2, C20orf144, FSHR, GFY, ERVV-2, GPR150,
DDI2, ADAM12, CXorf58, EVI2A, GOLGA8R, CCDC178, CFP, MYADML2, C16orf46, CHRNA2, UTS2R, CTXN2, ITGB7, CRYBA1, ZC3H12D, COL9A2, CIMIP2B, BCL2L15, RGS8, UFSP1, PSD4, ANKRD7, MYCBPAP, MAPK8IP2, ASCL3,
TRPM3, ITPKA, GPBAR1, DEFB134, MMP3, CARNS1, DISP2, TGM2, CD34, ABRA, KIF12, GALNT9, IL33, AHSG, GPRC5D, ALKAL1, PADI1, SDSL, LIM2, DDX5, SMYD1, TECRL, ABCA13, OR1B1, PRSS50,
INSYN1, CBX8, LIMS3, TBC1D26, SNAP47, PHEX, MROH7, THADA, GGCT, GPR153, ONECUT2, MYO9A, SOX10, CCDC121, FJX1, LCLAT1, TPR, TOX3, CTSD, FSD1L, GPR179, ATP5MGL, PKN1, DCUN1D5, EEF1D,
CACNA1F, MGAT5B, MDC1, FNIP2, SARNP, CTNS, EFNB3, FAM117B, DOK6, SIN3B, DRC8, TERF2IP, NUBP1, SMAP1, UBA2, GRIA3, DTNB, ZNF124, NPM1, FTSJ1, TSPAN3, PPP1R12B, BLMH, USP4, PIGP,
UQCC4, ZNF254, CYREN, BKGD, SYTL2, CANT1, UBE3B, DDX42, AKAP19, IFTAP, TSR3, HAVCR2, ANKEF1, NOC3L, SPOP

Decreased expression (131):
SGCZ, GPR22, SNAP25, ADTRP, MICALL2, CARD6, RAB1B, PITPNM3, LRRTM2, ADAMTS9, SPG7, ZNF500, ASAP1, TGFB3, C11orf87, RBKS, VENTX, ELMOD1, HIGD1B, FXYD2, LARP7, CR1, BCHE, RGPD1, TINCR,
CLHC1, H2BC10, REEP4, ERICH5, LETM2, ZDHHC11B, TMEM114, ARFRP1, MCHR1, EPHA8, TMEM31, YPEL4, ABLIM3, C1QTNF12, TAP1, TSBP1, PNMA8C, IFT70B, PABPC1L2A, LENG9, ARID4A, DNAJC5G, CFAP144, RCOR3, TAC4,
CAPN11, LRFN1, TMBIM1, HCLS1, HAPLN1, CCDC183, SRRM5, NUSAP1, NPHP1, CHST4, MAT2A, AK3, SLC4A11, WDR47, SLC7A10, MSS51, PHYHD1, NR2E3, CSNK2A2, PLXNA2, LYAR, PRELID2, NDUFB2, CDNF, CNTD1,
SLC43A2, NEURL2, DUSP28, MAP7D3, PEX2, COL6A1, PRRT3, NLGN4X, AKAP10, RAB18, PRKAR1A, ELAC2, PPARG, CHRM2, SETD1A, AEBP2, RHBDL2, MAST1, COX6C, NOD1, NCAPH, CLCN7, RWDD2A, MTLN, MTFR1L,
DYNLT2, ZNF641, DSCAM, TMEM208, ZBTB49, UBE2E3, TFPT, CYB5R1, LRP1B, PLEKHB1, FXYD7, MT1X, TOPORS, IDH3A, ARHGAP18, QSOX2, PHF10, SNX21, PTPMT1, TMEM205, CRABP2, PSMG1, SUPT7L, AK4, PRKAR2B,
PKIA, ISCU, ERCC4, ADAT1, TTC32, SREBF1

Gene set: CAMK2G
calcium/calmodulin-dependent protein kinase II gamma. The product of this gene is one of the four subunits of an enzyme which belongs to the serine/threonine protein kinase family, and to the Ca(2+)/calmodulin-dependent protein kinase subfamily. Calcium signaling is crucial for several aspects of plasticity at glutamatergic synapses. In mammalian cells the enzyme is composed of four different chains: alpha, beta, gamma, and delta. The product of this gene is a gamma chain. Many alternatively spliced transcripts encoding different isoforms have been described but the full-length nature of all the variants has not been determined.[provided by RefSeq, Mar 2011] (NCBI Entrez Gene Database, 818)
